Furosemide_NCI-H460
Homo sapiens, Harmonizome dataset Tahoe Therapeutics Tahoe 100M Perturbation Atlas

Furosemide perturbation in NCI-H460 cell line (Tahoe Therapeutics)

Set type: drug perturbation
Association: gene-drug perturbation associations by differential expression of gene following drug perturbation
Measurement: gene expression by RNA-seq

Increased expression (100):
- CD55 (CD55 molecule (Cromer blood group))
- FTH1 (ferritin heavy chain 1)
- PM20D1 (peptidase M20 domain containing 1)
- RPS12 (ribosomal protein S12)
- TNFAIP3 (TNF alpha induced protein 3)
- IGFBP3 (insulin like growth factor binding protein 3)
- MCL1 (MCL1 apoptosis regulator, BCL2 family member)
- RPS8 (ribosomal protein S8)
- DPP10 (dipeptidyl peptidase like 10)
- ATP2B1 (ATPase plasma membrane Ca2+ transporting 1)
- HSP90AA1 (heat shock protein 90 alpha family class A member 1)
- PRKN (parkin RBR E3 ubiquitin protein ligase)
- RPS3 (ribosomal protein S3)
- GBE1 (1,4-alpha-glucan branching enzyme 1)
- PDLIM5 (PDZ and LIM domain 5)
- FMNL2 (formin like 2)
- P4HB (prolyl 4-hydroxylase subunit beta)
- STC1 (stanniocalcin 1)
- RPL37A (ribosomal protein L37a)
- SPAG9 (sperm associated antigen 9)
- ABL2 (ABL proto-oncogene 2, non-receptor tyrosine kinase)
- EEF2 (eukaryotic translation elongation factor 2)
- FNDC3A (fibronectin type III domain containing 3A)
- ADARB2 (adenosine deaminase RNA specific B2 (inactive))
- TPT1 (tumor protein, translationally-controlled 1)
- NDRG1 (N-myc downstream regulated 1)
- PITPNC1 (phosphatidylinositol transfer protein cytoplasmic 1)
- ERO1A (endoplasmic reticulum oxidoreductase 1 alpha)
- RASSF8 (Ras association domain family member 8)
- ARIH1 (ariadne RBR E3 ubiquitin protein ligase 1)
- LSAMP (limbic system associated membrane protein)
- HERC4 (HECT and RLD domain containing E3 ubiquitin protein ligase 4)
- INHBA (inhibin subunit beta A)
- LRRFIP1 (LRR binding FLII interacting protein 1)
- CD109 (CD109 molecule)
- P3H2 (prolyl 3-hydroxylase 2)
- CDH13 (cadherin 13)
- HLA-A (major histocompatibility complex, class I, A)
- SQSTM1 (sequestosome 1)
- SMOC1 (SPARC related modular calcium binding 1)
- BNIP3 (BCL2 interacting protein 3)
- COL5A2 (collagen type V alpha 2 chain)
- NAP1L1 (nucleosome assembly protein 1 like 1)
- CD44 (CD44 molecule (IN blood group))
- ANXA2 (annexin A2)
- TPM3 (tropomyosin 3)
- CITED2 (Cbp/p300 interacting transactivator with ED-rich tail 2)
- NFAT5 (nuclear factor of activated T cells 5)
- ESYT2 (extended synaptotagmin 2)
- PTPRM (protein tyrosine phosphatase receptor type M)
- BNIP3L (BCL2 interacting protein 3 like)
- NR4A2 (nuclear receptor subfamily 4 group A member 2)
- RABGEF1 (RAB guanine nucleotide exchange factor 1)
- RBPJ (recombination signal binding protein for immunoglobulin kappa J region)
- NR4A3 (nuclear receptor subfamily 4 group A member 3)
- RPS27A (ribosomal protein S27a)
- CHD1 (chromodomain helicase DNA binding protein 1)
- IL6 (interleukin 6)
- UBC (ubiquitin C)
- PCBP2 (poly(rC) binding protein 2)
- PYGL (glycogen phosphorylase L)
- P4HA1 (prolyl 4-hydroxylase subunit alpha 1)
- RAD51B (RAD51 paralog B)
- RPS2 (ribosomal protein S2)
- ELL2 (elongation factor for RNA polymerase II 2)
- SH3KBP1 (SH3 domain containing kinase binding protein 1)
- KYNU (kynureninase)
- SRRM2 (serine/arginine repetitive matrix 2)
- AUTS2 (activator of transcription and developmental regulator AUTS2)
- IRS2 (insulin receptor substrate 2)
- MFSD12 (major facilitator superfamily domain containing 12)
- B2M (beta-2-microglobulin)
- HILPDA (hypoxia inducible lipid droplet associated)
- ENO1 (enolase 1)
- ITGA2 (integrin subunit alpha 2)
- COPA (coat protein complex I subunit alpha)
- SVIL (supervillin)
- FNIP1 (folliculin interacting protein 1)
- DGKD (diacylglycerol kinase delta)
- AGTPBP1 (ATP/GTP binding carboxypeptidase 1)
- XYLT1 (xylosyltransferase 1)
- PABPC1 (poly(A) binding protein cytoplasmic 1)
- NIPA1 (NIPA magnesium transporter 1)
- RPL9 (ribosomal protein L9)
- UGCG (UDP-glucose ceramide glucosyltransferase)
- AKAP13 (A-kinase anchoring protein 13)
- AKAP12 (A-kinase anchoring protein 12)
- FNDC3B (fibronectin type III domain containing 3B)
- SLC2A3 (solute carrier family 2 member 3)
- ITPK1 (inositol-tetrakisphosphate 1-kinase)
- NCOR2 (nuclear receptor corepressor 2)
- POTEF (POTE ankyrin domain family member F)
- EGR1 (early growth response 1)
- PDIA3 (protein disulfide isomerase family A member 3)
- RACK1 (receptor for activated C kinase 1)
- NUP58 (nucleoporin 58)
- HSP90B1 (heat shock protein 90 beta family member 1)
- TMEM144 (transmembrane protein 144)
- KMT2E (lysine methyltransferase 2E (inactive))
- DDIT4 (DNA damage inducible transcript 4)

Decreased expression (100):
- TMSB10 (thymosin beta 10)
- CDH11 (cadherin 11)
- TXNRD1 (thioredoxin reductase 1)
- EFNA5 (ephrin A5)
- HSPA5 (heat shock protein family A (Hsp70) member 5)
- RPLP1 (ribosomal protein lateral stalk subunit P1)
- TM4SF1 (transmembrane 4 L six family member 1)
- ASPH (aspartate beta-hydroxylase)
- FTL (ferritin light chain)
- PTMA (prothymosin alpha)
- MYOF (myoferlin)
- PDE4D (phosphodiesterase 4D)
- NRCAM (neuronal cell adhesion molecule)
- MDM2 (MDM2 proto-oncogene)
- MT2A (metallothionein 2A)
- TFPI2 (tissue factor pathway inhibitor 2)
- SEMA3A (semaphorin 3A)
- HNRNPH1 (heterogeneous nuclear ribonucleoprotein H1)
- GRAMD1B (GRAM domain containing 1B)
- CANX (calnexin)
- TNPO1 (transportin 1)
- EIF4A1 (eukaryotic translation initiation factor 4A1)
- RPS24 (ribosomal protein S24)
- PTGR1 (prostaglandin reductase 1)
- CSGALNACT1 (chondroitin sulfate N-acetylgalactosaminyltransferase 1)
- PLEKHA5 (pleckstrin homology domain containing A5)
- NAMPT (nicotinamide phosphoribosyltransferase)
- SCD (stearoyl-CoA desaturase)
- CYP1B1 (cytochrome P450 family 1 subfamily B member 1)
- EPB41L3 (erythrocyte membrane protein band 4.1 like 3)
- VIM (vimentin)
- DPYD (dihydropyrimidine dehydrogenase)
- RPL31 (ribosomal protein L31)
- NCOA7 (nuclear receptor coactivator 7)
- PSD3 (pleckstrin and Sec7 domain containing 3)
- IGF2BP3 (insulin like growth factor 2 mRNA binding protein 3)
- VDAC1 (voltage dependent anion channel 1)
- MAML3 (mastermind like transcriptional coactivator 3)
- PDE3A (phosphodiesterase 3A)
- RRBP1 (ribosome binding protein 1)
- PHF20 (PHD finger protein 20)
- RPL23 (ribosomal protein L23)
- NPM1 (nucleophosmin 1)
- SLC25A37 (solute carrier family 25 member 37)
- VCL (vinculin)
- PALLD (palladin, cytoskeletal associated protein)
- PBX1 (PBX homeobox 1)
- TAF1D (TATA-box binding protein associated factor, RNA polymerase I subunit D)
- EIF1 (eukaryotic translation initiation factor 1)
- SLC7A11 (solute carrier family 7 member 11)
- ADAMTS6 (ADAM metallopeptidase with thrombospondin type 1 motif 6)
- NFE2L2 (NFE2 like bZIP transcription factor 2)
- AKR1C1 (aldo-keto reductase family 1 member C1)
- SLC25A36 (solute carrier family 25 member 36)
- CALM2 (calmodulin 2)
- RPL4 (ribosomal protein L4)
- KIF21A (kinesin family member 21A)
- OGA (O-GlcNAcase)
- QPCT (glutaminyl-peptide cyclotransferase)
- BLTP2 (bridge-like lipid transfer protein family member 2)
- RPL32 (ribosomal protein L32)
- TKT (transketolase)
- MORF4L2 (mortality factor 4 like 2)
- LAMA1 (laminin subunit alpha 1)
- NEK7 (NIMA related kinase 7)
- RPH3AL (rabphilin 3A like (without C2 domains))
- ZNF804A (zinc finger protein 804A)
- TBXT (T-box transcription factor T)
- ZMYND8 (zinc finger MYND-type containing 8)
- MBD5 (methyl-CpG binding domain protein 5)
- ZBTB38 (zinc finger and BTB domain containing 38)
- HDLBP (high density lipoprotein binding protein)
- TRIO (trio Rho guanine nucleotide exchange factor)
- HSPD1 (heat shock protein family D (Hsp60) member 1)
- ATAD1 (ATPase family AAA domain containing 1)
- ZC3HAV1 (zinc finger CCCH-type containing, antiviral 1)
- ACSL4 (acyl-CoA synthetase long chain family member 4)
- CAPN2 (calpain 2)
- GDA (guanine deaminase)
- CDC42BPA (CDC42 binding protein kinase alpha)
- MAML2 (mastermind like transcriptional coactivator 2)
- SPOCK1 (SPARC (osteonectin), cwcv and kazal like domains proteoglycan 1)
- AP3B1 (adaptor related protein complex 3 subunit beta 1)
- RBMS3 (RNA binding motif single stranded interacting protein 3)
- RPL19 (ribosomal protein L19)
- PLCB4 (phospholipase C beta 4)
- HNRNPU (heterogeneous nuclear ribonucleoprotein U)
- PCBP3 (poly(rC) binding protein 3)
- YWHAE (tyrosine 3-monooxygenase/tryptophan 5-monooxygenase activation protein epsilon)
- ADGRB3 (adhesion G protein-coupled receptor B3)
- SLC20A1 (solute carrier family 20 member 1)
- PRKACB (protein kinase cAMP-activated catalytic subunit beta)
- CFLAR (CASP8 and FADD like apoptosis regulator)
- LIMCH1 (LIM and calponin homology domains 1)
- RBMS2 (RNA binding motif single stranded interacting protein 2)
- RPS4X (ribosomal protein S4 X-linked)
- ABCC2 (ATP binding cassette subfamily C member 2)
- TAF15 (TATA-box binding protein associated factor 15)
- LAMB1 (laminin subunit beta 1)
- APP (amyloid beta precursor protein)
